BE-61-CB85_0.01uM
Homo sapiens, Harmonizome dataset NIBR DRUG-seq U2OS MoA Box Gene Expression Profiles

Dose=0.01uM (Novartis)

Set type: drug perturbation
Association: gene-drug perturbation associations by differential expression of gene following drug perturbation
Measurement: gene expression by RNA-seq

Increased expression (14):
- RPLP2 (ribosomal protein lateral stalk subunit P2)
- RPS29 (ribosomal protein S29)
- ROMO1 (reactive oxygen species modulator 1)
- MYL2 (myosin light chain 2)
- RPL37 (ribosomal protein L37)
- RPL28 (ribosomal protein L28)
- RPL38 (ribosomal protein L38)
- RPS21 (ribosomal protein S21)
- FAU (FAU ubiquitin like and ribosomal protein S30 fusion)
- UBA52 (ubiquitin A-52 residue ribosomal protein fusion product 1)
- TMSB10 (thymosin beta 10)
- RPL35 (ribosomal protein L35)
- FTL (ferritin light chain)
- PRDX5 (peroxiredoxin 5)
